Organism: Mus musculus
Source: Enrichr library HDSigDB Mouse 2021
Set type: gene signatures collected for Huntington's disease research
Resource: https://www.hdinhd.org/

Genes (107):
- Hrh3 (histamine receptor H3)
- Gcgr (glucagon receptor)
- Dlgap3 (DLG associated protein 3)
- Hand2 (heart and neural crest derivatives expressed 2)
- Mir218-2 (microRNA 218-2)
- Cadps (Ca2+-dependent secretion activator)
- Slc7a6 (solute carrier family 7 (cationic amino acid transporter, y+ system), member 6)
- Sez6l (seizure related 6 homolog like)
- Ano6 (anoctamin 6)
- Zfpm1 (zinc finger protein, multitype 1)
- E2f8 (E2F transcription factor 8)
- Kcnma1 (potassium large conductance calcium-activated channel, subfamily M, alpha member 1)
- Krt76 (keratin 76)
- Slc31a1 (solute carrier family 31, member 1)
- Dgkh (diacylglycerol kinase, eta)
- Tpbgl (trophoblast glycoprotein-like)
- Syt1 (synaptotagmin I)
- Nrg2 (neuregulin 2)
- Tub (TUB bipartite transcription factor)
- Slc18a1 (solute carrier family 18 (vesicular monoamine), member 1)
- Fam78a (family with sequence similarity 78, member A)
- Syn2 (synapsin II)
- Prss53 (serine protease 53)
- Brinp2 (bone morphogenic protein/retinoic acid inducible neural-specific 2)
- Tmem147 (transmembrane protein 147)
- Kif26a (kinesin family member 26A)
- Agl (amylo-1,6-glucosidase, 4-alpha-glucanotransferase)
- Slc29a4 (solute carrier family 29 (nucleoside transporters), member 4)
- Fanci (Fanconi anemia, complementation group I)
- Srgap3 (SLIT-ROBO Rho GTPase activating protein 3)
- Lmo1 (LIM domain only 1)
- Adamts9 (ADAM metallopeptidase with thrombospondin type 1 motif 9)
- Cadm1 (cell adhesion molecule 1)
- Sirpa (signal-regulatory protein alpha)
- Tbc1d16 (TBC1 domain family, member 16)
- Mab21l1 (mab-21-like 1)
- Hcn4 (hyperpolarization-activated, cyclic nucleotide-gated K+ 4)
- Efnb3 (ephrin B3)
- Clmn (calmin)
- Adprs (ADP-ribosylserine hydrolase)
- Epha8 (Eph receptor A8)
- Fzd4 (frizzled class receptor 4)
- Megf11 (multiple EGF-like-domains 11)
- Bahd1 (bromo adjacent homology domain containing 1)
- Lix1 (limb and CNS expressed 1)
- Gins1 (GINS complex subunit 1)
- Plek2 (pleckstrin 2)
- Kif26b (kinesin family member 26B)
- Rnf217 (ring finger protein 217)
- Nkd1 (naked cuticle 1)
- Gucy1a1 (guanylate cyclase 1, soluble, alpha 1)
- Zswim5 (zinc finger SWIM-type containing 5)
- Cd160 (CD160 antigen)
- Pde10a (phosphodiesterase 10A)
- Meis1 (Meis homeobox 1)
- Prph (peripherin)
- Lgr5 (leucine rich repeat containing G protein coupled receptor 5)
- Kctd6 (potassium channel tetramerisation domain containing 6)
- Phox2a (paired-like homeobox 2a)
- Stk32a (serine/threonine kinase 32A)
- Prune2 (prune homolog 2)
- Ppfia2 (protein tyrosine phosphatase, receptor type, f polypeptide (PTPRF), interacting protein (liprin), alpha 2)
- Slc18a3 (solute carrier family 18 (vesicular monoamine), member 3)
- Znrf3 (zinc and ring finger 3)
- Large1 (LARGE xylosyl- and glucuronyltransferase 1)
- Fbln1 (fibulin 1)
- Rhob (ras homolog family member B)
- Scn3b (sodium channel, voltage-gated, type III, beta)
- Nav2 (neuron navigator 2)
- Cbln1 (cerebellin 1 precursor protein)
- Myt1 (myelin transcription factor 1)
- Rnf222 (ring finger protein 222)
- Kcnq3 (potassium voltage-gated channel, subfamily Q, member 3)
- Entpd3 (ectonucleoside triphosphate diphosphohydrolase 3)
- Mycn (Mycn proto-oncogene, bHLH transcription factor)
- Atp2b4 (ATPase, Ca++ transporting, plasma membrane 4)
- Cdon (cell adhesion associated, oncogene regulated)
- Npy1r (neuropeptide Y receptor Y1)
- Scube1 (signal peptide, CUB domain, EGF-like 1)
- Rhobtb3 (Rho-related BTB domain containing 3)
- Cpeb1 (cytoplasmic polyadenylation element binding protein 1)
- Syt17 (synaptotagmin XVII)
- Bok (BCL2-related ovarian killer)
- Pole (polymerase (DNA directed), epsilon)
- Azin2 (antizyme inhibitor 2)
- Cdh22 (cadherin 22)
- Chrna7 (cholinergic receptor, nicotinic, alpha polypeptide 7)
- Csdc2 (cold shock domain containing C2, RNA binding)
- Celf3 (CUGBP, Elav-like family member 3)
- Eml6 (echinoderm microtubule associated protein like 6)
- Kcnn3 (potassium intermediate/small conductance calcium-activated channel, subfamily N, member 3)
- Rgs4 (regulator of G-protein signaling 4)
- Rnf130 (ring finger protein 130)
- Abcg4 (ATP binding cassette subfamily G member 4)
- Plp2 (proteolipid protein 2)
- Unc5c (unc-5 netrin receptor C)
- Sez6 (seizure related gene 6)
- Dlx3 (distal-less homeobox 3)
- Atp7a (ATPase, copper transporting, alpha polypeptide)
- Polq (polymerase (DNA directed), theta)
- Hey1 (hairy/enhancer-of-split related with YRPW motif 1)
- L1cam (L1 cell adhesion molecule)
- Mybl2 (Myb proto-oncogene like 2)
- Klf10 (Kruppel-like transcription factor 10)
- Spsb4 (splA/ryanodine receptor domain and SOCS box containing 4)
- Atp1a3 (ATPase, Na+/K+ transporting, alpha 3 polypeptide)
- Cyth3 (cytohesin 3)

Gene list: Genes Down-Regulated In Expression In PC12 Cells With nonSUMOylatable AR112Q (KRKR) Upon Ligand Stimulation GSE50383
Study: GSE50383
